BRD-K33379087_tivantinib_HA1E_24_h_1.11_um
Homo sapiens, Harmonizome dataset LINCS L1000 CMAP Signatures of Differentially Expressed Genes for Small Molecules

Set type: small molecule perturbation
Association: gene-small molecule associations by differential expression of gene following small molecule perturbation
Measurement: gene expression by L1000 assay

Increased expression (47):
1060P11.3, BST2, CCND2, CDKN1A, CTSL, CXCL8, DLK1, DUSP22, DUSP6, EREG, FOSL1, G0S2, H1-2, H2AC6, H2BC12, H2BC12L, H2BC5, H2BC7, HMOX1, IFI44, IFI44L, IFIT1, IFRD1, IRF7, ISG15,
ITM2A, MELK, MPO, MS4A3, MX1, NLRP2, PAN2, PHLDA1, PIGB, PITPNC1, PLA2G4A, POSTN, PRR15L, PTX3, RBP1, SERPINB2, SLC27A3, SPRED2, TBL1X, TIPARP, TOB1, UBR7

Decreased expression (70):
ACLY AK4 AQP1 ASRGL1 ATF6 ATP1B1 BACE2 BNIP3 CADM1 CALD1 CCL19 CCNF COL3A1 CPE CPM CYB5A DCN DDC DEPP1 DPT DPYSL3 DST EDN1 ENO1 ENO2
EPHA3 F13A1 FHL1 FILIP1L FOXF1 GUCY1A1 HMGCS1 IGFBP3 INSIG1 IPO13 KDELR3 L1CAM LDOC1 LUM MGP MME MPZL2 NDRG1 NEDD9 NPY NREP P4HA2 PDZK1IP1 PGK1 PGM1
PLOD2 PLTP PPIC PTGIS RCAN1 RGS5 RYBP S100A7 SCD SERPINA1 SHMT1 SLIT2 SPAG4 SPINK1 STMN2 SULF1 TMEM45A TRIM2 VDAC1 YWHAE
